Gene list: LJP008 A549 24H-GSK-461364-0.37
Species: Homo sapiens
Database: Enrichr library LINCS L1000 Chem Pert
Set type: genes differentially expressed after treatment with a drug or compound
Resource: https://clue.io/

Up-regulated or higher (2):
AURKA, PAWR

Down-regulated or lower (24):
- AKR1C1 (aldo-keto reductase family 1 member C1)
- HES1 (hes family bHLH transcription factor 1)
- ARG1 (arginase 1)
- ETNK1 (ethanolamine kinase 1)
- UCP2 (uncoupling protein 2)
- DTL (denticleless E3 ubiquitin protein ligase adapter)
- ADH1B (alcohol dehydrogenase 1B (class I), beta polypeptide)
- CA12 (carbonic anhydrase 12)
- CRIP1 (cysteine rich protein 1)
- MAD2L1 (mitotic arrest deficient 2 like 1)
- ZWINT (ZW10 interacting kinetochore protein)
- AKR1C2 (aldo-keto reductase family 1 member C2)
- TCIM (transcriptional and immune response regulator)
- RNASE4 (ribonuclease A family member 4)
- MDK (midkine)
- VCAM1 (vascular cell adhesion molecule 1)
- PPA2 (inorganic pyrophosphatase 2)
- CDK1 (cyclin dependent kinase 1)
- HLA-DQA1 (major histocompatibility complex, class II, DQ alpha 1)
- LAMP5 (lysosome associated membrane protein 5)
- DPT (dermatopontin)
- UBE2C (ubiquitin conjugating enzyme E2 C)
- CFH (complement factor H)
- MAFB (MAF bZIP transcription factor B)
